# Genes Down-Regulated In Expression In SA01 Vs VUB03 hESCs GSE7179

Organism: Mus musculus
Source: Enrichr library HDSigDB Mouse 2021
Set type: gene signatures collected for Huntington's disease research
Resource: https://www.hdinhd.org/

Genes (421):
Acad9, Acta1, Adnp2, Aig1, Aktip, Alg13, Alkbh3, Ammecr1, Amt, Ankrd16, Ap5z1, Apoo, Apool, Arhgef5, Arhgef6, Arih2, Armcx1, Armcx2, Armcx3, Armcx4, Armcx5, Armcx6, Arrb1, Atp11c, B4galt5,
B4galt7, Bcap31, Bclaf3, Becn1, Bex1, Bicd1, Bmp2k, Bola2, Borcs8, Brcc3, Carmil1, Ccdc169, Ccdc59, Ccdc85b, Ccnq, Cdc23, Cdc42se2, Cdk16, Cebpg, Chchd1, Chchd7, Chic1, Chm, Chml, Chrdl1,
Clcn4, Cmc4, Cmss1, Cnih4, Cnot9, Cnpy2, Coa3, Commd5, Coprs, Coro1b, Cstf2, Ctps2, Ctsb, Cyfip2, Cyld, Cyp20a1, Cystm1, Dcaf12l1, Dcaf12l2, Ddx28, Ddx3x, Ddx3y, Ddx51, Def8, Dhx37,
Dkc1, Dlg3, Dtd1, Dusp11, Eif1ax, Eif2ak3, Eif3c, Elp5, Emc1, Emc3, Emc8, Emc9, Emd, Ensa, Eola1, Ercc6l, Esyt2, Exosc4, Fam124a, Fam199x, Fam241b, Fam3a, Fam50a, Fancb, Fastkd1,
Fdx2, Fech, Fem1a, Fhl1, Flad1, Foxm1, Fundc2, Gak, Gcc2, Gchfr, Gdf11, Gemin8, Gfer, Ggcx, Gins3, Gla, Gnb5, Gpm6b, Gpr143, Gprasp1, Gprasp2, Gprc5b, Grb10, Gria3, Grk6,
Gse1, Gspt2, Gtf2b, Gykl1, H2aj, Haus7, Hccs, Hmbox1, Hrk, Hs3st4, Hsd17b10, Hspa1a, Hspa1b, Iah1, Idh3g, Ids, Ing3, Irak1bp1, Itgb1, Itgb1bp1, Jade3, Jmjd4, Jmy, Kcmf1, Kdm5c,
Kdm5d, Kdm6a, Klf7, Klhl34, Klhl4, Knstrn, Kpna1, Kpnb1, Kti12, Lage3, Lamp2, Lamp3, Lancl2, Ldoc1, Lhfpl4, Llgl1, Lmbr1, Lrat, Lrch2, Lrrc8a, Lrrc8e, Lsm10, Magt1, Maneal, Map7d2,
Map7d3, Map9, Mapkapk3, Mboat7, Mcat, Mcmbp, Mcoln2, Mcts1, Mecp2, Med14, Med29, Meg3, Mettl1, Mettl16, Mettl21a, Micall1, Mid2, Mmgt1, Mocs1, Morc4, Morf4l2, Mospd1, Mospd2, Mrpl20, Mrpl43,
Mrpl55, Mrps2, Mrps33, Mrps35, Msl3, Msto1, Mtcp1, Mthfd2l, Mtmr1, Naa10, Nap1l3, Nbdy, Ndufa11, Ndufb11b, Ndufv3, Nexn, Nfe2l2, Nfyb, Nhs, Nkap, Nkrf, Npffr2, Nqo2, Nr2c2ap, Ntrk3,
Nup210, Obsl1, Ocrl, Ofd1, Osbpl11, Patj, Pawr, Pbdc1, Pcgf5, Pcsk5, Pdha1, Pdha2, Pdk3, Pdp1, Pdzd11, Pex10, Pex6, Pgrmc1, Phf6, Phka1, Phka2, Pi4k2a, Picalm, Pip4k2c, Pja1,
Plppr4, Pnp, Poc1a, Pola1, Pole4, Polr1b, Polr1h, Ppp1r15a, Pqbp1, Prdx4, Prickle1, Prkca, Prkx, Prok2, Prps1, Psenen, Psmb10, Psmd10, Ptchd1, Ptgfrn, Pusl1, Pxmp4, Pycard, Pyroxd1, Qdpr,
Rangrf, Rap2c, Rapgef1, Raph1, Rasef, Rbbp4, Rbbp7, Rbm14, Rbm33, Rbmx2, Reps2, Rfc5, Rgn, Rhod, Rimklb, Rit2, Rmc1, Rp2, Rpl10-ps3, Rpl10l, Rpl31, Rpl36a, Rpl36al, Rprm, Rps6ka3,
Rps6ka6, Rragc, Rtl8a, Sapcd2, Sat1, Sclt1, Scml2, Scn8a, Sephs2, Septin6, Setd3, Sf3b5, Sfxn2, Sgms2, Sh3gl2, Sh3kbp1, Sin3a, Siva1, Skp1, Slc10a3, Slc16a2, Slc25a10, Slc25a11, Slc25a13, Slc25a16,
Slc25a43, Slc25a5, Slc35a2, Slc35c1, Slc68a1, Slc9a6, Smc1a, Smg5, Smim10l2a, Smim12, Smim3, Smpdl3b, Snap29, Snap47, Snrpn, Sod2, Spatc1l, Sra1, Srsf2, Ssr4, Stag2, Stk26, Stx3, Supv3l1, Susd1,
Susd5, Synj2, Tab3, Tac1, Taco1, Taf12, Taf3, Taf5l, Tafa5, Tap1, Tbc1d13, Tbc1d16, Tbc1d22a, Tbc1d7, Tbc1d8, Tceal1, Tceal3, Tceal5, Tceal9, Tex14, Tfe3, Tgfbrap1, Thoc2l, Timm10, Timm22,
Tln1, Tmem164, Tmem177, Tmem18, Tmem220, Tmem234, Trak2, Trappc13, Trappc2b, Trappc3, Tsfm, Tspan33, Tspan6, Tspan7, Ttc32, Ttc5, Txlng, Txnl4a, Ube2a, Ube2q1, Ubl4a, Upf3b, Usp11, Usp7, Utp14a,
Uty, Vamp7, Vav2, Vbp1, Vps53, Vps8, Vwa8, Wdr44, Xiap, Xk, Xpnpep3, Xpot, Yipf6, Ythdc1, Zbed3, Zdhhc9, Zfand2a, Zfx, Znrd2, Zrsr2-ps1, Zxdb

Study: GSE7179
